# linc1434 experiment 109

Organism: Mus musculus
Source: LncRNA2Target, expression changes after lncRNA knockdown or overexpression

Genes that go up (5):
- Cdh10 (cadherin 10)
- D630045J12Rik (RIKEN cDNA D630045J12 gene)
- Itih3 (inter-alpha trypsin inhibitor, heavy chain 3)
- Ocstamp (osteoclast stimulatory transmembrane protein)
- Pxt1 (peroxisomal, testis specific 1)
